Gene set: CPC001 HA1E 24H-ag-879-10.0
Species: Homo sapiens
Database: Enrichr library LINCS L1000 Chem Pert
Set type: genes differentially expressed after treatment with a drug or compound
Resource: https://clue.io/

Up-regulated or higher (51):
CSHL1, PPP2R5D, SLC27A3, ZNF862, GDI2, IGHM, ZP2, THAP11, ZNF821, SMC1A, GYS1, HAVCR1, CEP164, PRAF2, ADH5, SPOCK3, MRPL15, RBM15B, CDH3, AKR1B1, XRCC4, ELP4, DDX17, ASRGL1, ZYX,
DICER1, IPO13, ZZEF1, ZSCAN16, DTNA, CLASP2, TTC23, HTR3A, ACKR4, APOE, PGRMC1, CRY2, HSD17B11, CD320, FBXO9, CBLB, ZSCAN12, C2CD5, APEX1, SYNGR3, SNCA, CYP2W1, CDC42, CEP83, RUNX3,
FRS2

Down-regulated or lower (61):
- AP1M2 (adaptor related protein complex 1 subunit mu 2)
- APC2 (APC regulator of Wnt signaling pathway 2)
- ACAA2 (acetyl-CoA acyltransferase 2)
- L1CAM (L1 cell adhesion molecule)
- PPIL2 (peptidylprolyl isomerase like 2)
- PPID (peptidylprolyl isomerase D)
- GADD45B (growth arrest and DNA damage inducible beta)
- FAM135A (family with sequence similarity 135 member A)
- ETF1 (eukaryotic translation termination factor 1)
- ANK2 (ankyrin 2)
- CD4 (CD4 molecule)
- GABBR2 (gamma-aminobutyric acid type B receptor subunit 2)
- EIF3M (eukaryotic translation initiation factor 3 subunit M)
- BIRC2 (baculoviral IAP repeat containing 2)
- COPZ1 (coat protein complex I subunit zeta 1)
- AASS (aminoadipate-semialdehyde synthase)
- CDC42EP1 (CDC42 effector protein 1)
- EXT2 (exostosin glycosyltransferase 2)
- BCR (BCR activator of RhoGEF and GTPase)
- CTNND1 (catenin delta 1)
- AGRN (agrin)
- DRD1 (dopamine receptor D1)
- CAPRIN2 (caprin family member 2)
- ASIC2 (acid sensing ion channel subunit 2)
- CAPN1 (calpain 1)
- AP3D1 (adaptor related protein complex 3 subunit delta 1)
- PROM1 (prominin 1)
- EPAS1 (endothelial PAS domain protein 1)
- PXMP2 (peroxisomal membrane protein 2)
- TES (testin LIM domain protein)
- GRN (granulin precursor)
- ZXDB (zinc finger X-linked duplicated B)
- GHR (growth hormone receptor)
- DNAJA2 (DnaJ heat shock protein family (Hsp40) member A2)
- REX1BD (required for excision 1-B domain containing)
- ADCY9 (adenylate cyclase 9)
- HFE (homeostatic iron regulator)
- CDKN2D (cyclin dependent kinase inhibitor 2D)
- MFNG (MFNG O-fucosylpeptide 3-beta-N-acetylglucosaminyltransferase)
- UTP25 (UTP25 small subunit processome component)
- ATP2C1 (ATPase secretory pathway Ca2+ transporting 1)
- ATP6V1E1 (ATPase H+ transporting V1 subunit E1)
- COCH (cochlin)
- BMAL1 (basic helix-loop-helix ARNT like 1)
- CIZ1 (CDKN1A interacting zinc finger protein 1)
- STAMBP (STAM binding protein)
- TIMCC (TIM double twin CX3C motif chaperone)
- ASF1B (anti-silencing function 1B histone chaperone)
- GP9 (glycoprotein IX platelet)
- CLTA (clathrin light chain A)
- CEP85 (centrosomal protein 85)
- HMBS (hydroxymethylbilane synthase)
- ZXDC (ZXD family zinc finger C)
- EFCAB11 (EF-hand calcium binding domain 11)
- CALU (calumenin)
- GAB2 (GRB2 associated binding protein 2)
- AKT1 (AKT serine/threonine kinase 1)
- CASQ2 (calsequestrin 2)
- KIR2DS5 (killer cell immunoglobulin like receptor, two Ig domains and short cytoplasmic tail 5)
- AKR1C1 (aldo-keto reductase family 1 member C1)
- ETV5 (ETS variant transcription factor 5)
